Gene list: Mir-7 Blockade E12 Levels GSE59204 1
Species: Mus musculus
Database: Enrichr library RNAseq Automatic GEO Signatures Mouse
Study: GSE59204
Set type: genes differentially expressed between conditions of a GEO RNA-seq study

Up-regulated or higher (250):
A2m, Aard, Abcc3, Abhd3, Adamts12, Adamts2, Adgra2, Adgre1, Adra2a, Aebp1, Aif1, Ak1, Akap12, Alx3, Alx4, Ano3, Anxa2, Anxa6, Apod, Apoe, Arhgap20, Arhgap28, Arhgap30, Arhgap31, Asb2,
Bhlhe41, Bicc1, C1qa, C1qb, C1qc, C3ar1, Cavin1, Ccl3, Ccng1, Cd180, Cd28, Cd300a, Cd300c2, Cd33, Cd53, Cd74, Cd84, Cdh11, Cdkn1a, Cdkn1c, Cebpa, Cfap126, Cfh, Cntn1, Col16a1,
Col1a1, Col1a2, Col26a1, Col3a1, Col5a2, Col6a1, Col6a2, Colec12, Cped1, Cpt1a, Creb3l2, Crispld1, Crispld2, Cryba4, Crybb1, Csf1r, Ctsb, Ctsc, Ctsd, Ctsh, Ctss, Cx3cr1, Cxcl12, Cybb, Cyth4,
Dab2, Ddit4l, Ddr2, Dhrs3, Dock2, Dock8, Dse, Dusp6, Eda2r, Egflam, Enpep, Enpp1, Nbl1, Ephx1, Evi2a, F13a1, Fam114a1, Fblim1, Fbln5, Fcer1g, Fcgr3, Fcgrt, Fcrl2, Fgf17, Fmod,
Foxc1, Foxd2, Fyb1, Galnt6, Gas6, Ghr, Glis3, Gpc3, Gpnmb, Gpr153, Gpr157, Gpr34, Grn, Gsn, Gusb, Gxylt2, Hacd4, Havcr2, Hcls1, Hexb, Hic1, Hmox1, Igf1, Il10ra, Il17rd,
Il4ra, Inpp5d, Irf8, Islr, Itga9, Itgal, Itgb5, Kcne2, Kctd12, Laptm5, Lgals3, Lgals9, Lgmn, Lif, Lilrb4a, Lipa, Lrrc25, Lum, Ly86, Lyn, Lyve1, Lyz2, Maf, Mafb, Mdfic,
Mitf, Mme, Mmp2, Mpeg1, Mrc1, Ms4a4a, Ms4a6b, Ms4a6c, Ms4a6d, Ms4a7, Mt2, Mylip, Myo1f, Myof, Ncf1, Ncf2, Nckap1l, Nr3c1, Ogn, Olfml2a, Olfml3, Otx2, P2ry6, Pcolce, Pde3a,
Pdgfra, Pdzrn3, Pgm5, Pigk, Pik3ap1, Pld4, Pmaip1, Ppm1h, Ptafr, Ptgs1, Ptk2b, Ptpn14, Ptprt, Rab32, Rab3il1, Rac2, Rarb, Rbms1, Reck, Rftn1, Rin2, Rnase4, Ror1, S1pr3, Sash3,
Sat1, Scara5, Cd36, Scarf2, Selenop, Serpinb6b, Serpinf1, Sesn2, Spp1, Slc11a1, Slc15a3, Slc22a22, Slc40a1, Slc4a5, Sntb2, Spag6l, Spats2l, Spi1, Sspn, Stab1, Stard8, Syk, Synpo, Tbx18, Tfap2b,
Tgfbi, Tgfbr2, Tgfbr3, Thbs1, Tifab, Tlr13, Tlr7, Tmem106a, Tmem26, Tnfrsf11a, Tnfrsf1b, Lcp1, Trem2, Trf, Trpm3, Tyrobp, Ugt1a6a, Unc5c, Unc93b1, Vav1, Vax1, Vsir, Wdfy4, Zcchc24, Zfp365

Down-regulated or lower (250):
Dimt1, Zbtb45, Sfxn5, Nsmce2, Nat8l, Srebf2, Jun, Rbm20, Alg8, Plp2, Acsl3, Rps27a, Nrm, Cyp51, Proser3, Galnt16, Gng7, Lbhd1, Bag2, Cdt1, Slc43a1, Mycn, Zscan22, Htr3a, Chst3,
H2ax, Rgma, Cabp1, Wdhd1, Gtpbp1, Ebf4, Gcat, Paxip1, Hey1, Igsf9, Gm13889, Ldlr, Hapstr2, Tuba1b, Pole2, Ints9, Bhlhe40, Mfsd2a, Fezf2, Cntfr, Dusp10, Carmil3, Lss, Slc17a7, Ptma,
Recql4, Tfap4, Lrrc1, Frat2, Parp16, Aunip, Tmem39b, Rtl5, Prkd1, Emx1, Lhx2, Ppp1r1a, Tcf4, Erf, Samd1, Tmem177, Serinc2, Exosc1, Zbtb12, Rcor2, Rps16-ps2, 9430015G10Rik, Atxn7l2, Insig1, Slc7a6,
Mpp2, Ppp1r3c, Kif18b, Elovl6, Gm20431, P3h2, Cdon, Fndc3c1, Grik2, Ldb1, Sigmar1, Dhrs4, Skp2, Zdhhc2, Bcat1, Panx2, Inip, Prkg2, Ndor1, Itpk1, Vegfc, Aacs, Foxo6, Stard4, Arx,
Kcnip1, Klhl5, TMEM28, Rpl18a, Fads1, Slc1a5, Idi1, Fasn, Hirip3, Foxred2, Troap, Pcsk9, Slc25a1, Nme4, Hif3a, Dhcr7, Cic, Sall1, Il18rap, Efs, Mpped2, Ppif, Chaf1b, Rhcg, Muc1,
AW011738, Nt5c3b, Gjc1, Utp4, Btg1, Eif3l, Fancb, Robo3, Garem2, Emx2, Desi1, Fgfr3, Tspan11, Raver2, Ccsap, Ticrr, 2810039B14Rik, Rnf208, Shmt2, Trpc2, Dusp16, Ube2c, Tcf7l1, Tuba1c, Sqle,
Scd2, Cdc45, Tm7sf2, Fzd2, Nelfa, Igsf8, Tyms, Tmem144, 2900026A02Rik, Nrarp, Tmem178, Blm, Pcna, Tppp, Scd1, Stac, Mid1, Slc9b2, Gid4, Fdps, Nr2e1, RP23-6C3.5, Cckar, Lamp5, Prim1,
Ckb, Sstr3, Agfg2, Hmgcs1, Kat6b, Ubl4a, Pold2, Rbbp8, Fdft1, Acly, Pam16l, Pdcd4, Zbed4, Ptpru, Suz12, CT868723.1, Pcyt2, Sfr1, Tex30, Gm12397, Fbxo5, Otx1, Nhlh1, Cdca7, Cenpv,
Wnt7b, Tkt, Mmd2, Prmt8, Ccdc9b, Msmo1, Syt7, Aimp2, Shmt1, E130114P18Rik, Gm3650, Alpl, Ttyh1, Sox2, Ung, Pde1b, BC030867, Sox3, Siah3, Cth, Kdm6a, Sypl2, Rmi2, Racgap1, Syt11,
Cbx2, Fhl1, Rprm, Xndc1, Tmem97, Neurog2, Id4, Slc1a6, Rad1, Cecr2, Tlcd3a, Cisd3, Acat2, Tacr3, Fgfrl1, Prdx6, Cenpu, Cstf1, Zfp7, Snu13, Hmgcr, Nsdhl, Lsamp, BC052040, Nusap1
